# nimesulide-2275

Organism: Homo sapiens
Source: Harmonizome dataset CMAP Signatures of Differentially Expressed Genes for Small Molecules
Set type: small molecule perturbation
Association: gene-small molecule associations by differential expression of gene following small molecule perturbation
Measurement: gene expression by microarray

Increased expression (98):
- ESR1 (estrogen receptor 1)
- SLC1A7 (solute carrier family 1 member 7)
- MED18 (mediator complex subunit 18)
- MYO1B (myosin IB)
- HPGD (15-hydroxyprostaglandin dehydrogenase)
- PTCH1 (patched 1)
- ST6GAL1 (ST6 beta-galactoside alpha-2,6-sialyltransferase 1)
- ITGAL (integrin subunit alpha L)
- PHF20L1 (PHD finger protein 20 like 1)
- ZMYND8 (zinc finger MYND-type containing 8)
- GPER1 (G protein-coupled estrogen receptor 1)
- MIER2 (MIER family member 2)
- SKIL (SKI like proto-oncogene)
- SPINK5 (serine peptidase inhibitor Kazal type 5)
- ONECUT2 (one cut homeobox 2)
- ETV5 (ETS variant transcription factor 5)
- FCGR2C (Fc gamma receptor IIc (gene/pseudogene))
- RNF144A (ring finger protein 144A)
- TBX6 (T-box transcription factor 6)
- MYH11 (myosin heavy chain 11)
- NCKIPSD (NCK interacting protein with SH3 domain)
- MAF (MAF bZIP transcription factor)
- TRPC1 (transient receptor potential cation channel subfamily C member 1)
- IFI27 (interferon alpha inducible protein 27)
- PTPN12 (protein tyrosine phosphatase non-receptor type 12)
- IDI2-AS1 (IDI2 antisense RNA 1)
- LRRFIP1 (LRR binding FLII interacting protein 1)
- HNRNPM (heterogeneous nuclear ribonucleoprotein M)
- IHH (Indian hedgehog signaling molecule)
- NOD2 (nucleotide binding oligomerization domain containing 2)
- NMT2 (N-myristoyltransferase 2)
- EPHB1 (EPH receptor B1)
- HFE (homeostatic iron regulator)
- ATP6V0A2 (ATPase H+ transporting V0 subunit a2)
- SHOX2 (SHOX homeobox 2)
- LGALS2 (galectin 2)
- CPA2 (carboxypeptidase A2)
- ATF7 (activating transcription factor 7)
- DNM3 (dynamin 3)
- ZNF589 (zinc finger protein 589)
- NPY2R (neuropeptide Y receptor Y2)
- SULT1B1 (sulfotransferase family 1B member 1)
- TNMD (tenomodulin)
- APPBP2 (amyloid beta precursor protein binding protein 2)
- PRKCA (protein kinase C alpha)
- CACNG1 (calcium voltage-gated channel auxiliary subunit gamma 1)
- CD1E (CD1e molecule)
- SYN3 (synapsin III)
- TCEAL2 (transcription elongation factor A like 2)
- ITGAM (integrin subunit alpha M)
- PAX4 (paired box 4)
- IFI6 (interferon alpha inducible protein 6)
- ASAP3 (ArfGAP with SH3 domain, ankyrin repeat and PH domain 3)
- DSC2 (desmocollin 2)
- URB1 (URB1 ribosome biogenesis factor)
- LEFTY2 (left-right determination factor 2)
- COL14A1 (collagen type XIV alpha 1 chain)
- STEAP4 (STEAP4 metalloreductase)
- ABHD18 (abhydrolase domain containing 18)
- FKRP (fukutin related protein)
- DEPP1 (DEPP autophagy regulator 1)
- ZNF286A (zinc finger protein 286A)
- CFLAR (CASP8 and FADD like apoptosis regulator)
- MEF2D (myocyte enhancer factor 2D)
- CCDC57 (coiled-coil domain containing 57)
- SPARC (secreted protein acidic and cysteine rich)
- ETV7 (ETS variant transcription factor 7)
- PRKCE (protein kinase C epsilon)
- IFITM1 (interferon induced transmembrane protein 1)
- CRTC1 (CREB regulated transcription coactivator 1)
- CYRIB (CYFIP related Rac1 interactor B)
- ATM (ATM serine/threonine kinase)
- OAS3 (2'-5'-oligoadenylate synthetase 3)
- PCNX1 (pecanex 1)
- SLCO4C1 (solute carrier organic anion transporter family member 4C1)
- SIPA1L3 (signal induced proliferation associated 1 like 3)
- KCNMB2 (potassium calcium-activated channel subfamily M regulatory beta subunit 2)
- PSG9 (pregnancy specific beta-1-glycoprotein 9)
- DMXL2 (Dmx like 2)
- HGFAC (HGF activator)
- ISG15 (ISG15 ubiquitin like modifier)
- LRRC1 (leucine rich repeat containing 1)
- ACBD4 (acyl-CoA binding domain containing 4)
- RPS4Y1 (ribosomal protein S4 Y-linked 1)
- SFRP4 (secreted frizzled related protein 4)
- FBXW10B (F-box and WD repeat domain containing 10B)
- PRKG2 (protein kinase cGMP-dependent 2)
- ST8SIA3 (ST8 alpha-N-acetyl-neuraminide alpha-2,8-sialyltransferase 3)
- GSK3A (glycogen synthase kinase 3 alpha)
- BST2 (bone marrow stromal cell antigen 2)
- SNX13 (sorting nexin 13)
- ADGB (androglobin)
- TRIM29 (tripartite motif containing 29)
- SERPINA10 (serpin family A member 10)
- MC5R (melanocortin 5 receptor)
- RFPL3 (ret finger protein like 3)
- SUZ12P1 (SUZ12 pseudogene 1)
- BTBD7 (BTB domain containing 7)

Decreased expression (96):
LTC4S, WDR91, OTUB2, SRD5A3, SLIT2, WLS, GABRB2, HLA-J, KIAA0319L, ZDHHC14, FAM76A, TOP6BL, DNAH17, ABCA7, SH2D4A, HP1BP3, DGAT1, MICALL2, CUZD1, CRIP1, SH3TC1, ITPKB, MEFV, LHX6, METTL16,
DNALI1, PYHIN1, JPH3, DNMT3A, PLEKHB1, STMN3, GNG13, LZTS3, VGF, CLDN15, USP20, CD82, ABL2, INPP5J, POLL, NPM3, NDE1, SDC3, KCNN2, MON1B, DMTN, UNC119, ARHGDIB, PSKH1, APOLD1,
TCP10L3, POM121, ABLIM3, PPP1R14D, NACA2, RELB, CDK18, ALS2CL, A4GALT, BCL9, CD83, UBXN6, ZNF821, MALL, MICAL1, PLEKHA2, PLCD1, CNTN1, FOXN2, SLC5A5, MAGEF1, OLFML2A, N4BP3, GADD45G, KLF7,
ZNF37BP, ZNF862, LIF, CD80, GABRR2, RCAN3, ZNF552, MBNL3, WDR62, NOL12, SMARCD3, SPTBN2, TFAP4, PLCB3, FKBP10, GNG3, NBEAL2, OR2F1, MAP3K2, KLHDC8A, ITGA10
